Organism: Homo sapiens
Source: Enrichr library LINCS L1000 Chem Pert
Set type: genes differentially expressed after treatment with a drug or compound
Resource: https://clue.io/

Up-regulated or higher (160):
ABCA1 ABHD2 ACAA2 ACBD3 ACTB ACTG1 ADAM22 ADH5 AGL AKIRIN2-AS1 AKR1A1 AKR1B1 ALDH3A1 ANKRD12 ANKRD6 ANXA2P1 ANXA2P2 ANXA4 AOX1 AP1M2 AP2S1 AQP1 ARFIP2 ARHGAP25 ARHGAP28
ARHGAP33 ARHGAP35 ARL4C ARRB2 ASB4 ASIC2 ATG9A ATP1A1 ATP5F1D ATP6V0A1 AURKA BAP1 BNC2 BRCA2 BTD C11orf71 C1QA C1QB C5 C6orf62 CACNB2 CAPZA2 CASKIN2 CASP1 CAT
CCDC106 CCDC59 CCHCR1 CCND1 CCR9 CD44 CD81 CDH4 CDHR1 CEP85 CILP CLCNKB CLN3 CMAS COL1A1 CRBN CREB3L1 CRYGC CST8 CYLD DDX31 DICER1 DKFZP434A062 DLEC1 DNAI2
DYRK2 EDA2R EDEM3 ELAVL1 EN1 EP300 EPB41L1 EPHA3 EPS8L1 ERLIN1 FBXO24 FN1 GAPDH GAPVD1 GCAT H2BC8 H4C4 HDC HEBP1 HEMK1 HLF HLTF HNF4G HNRNPAB HSP90B1
HSPG2 HSPH1 HTR5A IFI44L IGF2R IGFBP1 IL21R INTS3 ITGA4 ITPR1 JAG1 JMJD7 KBTBD2 KCNK5 KIF5C KLK13 LAP3 LARP1 LHX1 LILRB3 LLPH LRRC14 MTCL1 NPHS1 NR3C1
NR4A2 NSUN6 NUP214 OSBPL7 P2RY13 P4HA2 PCLAF PHGDH PKP3 PLXNA1 PNLIPRP1 PNMA2 POLG2 PRCP PSMD9 PTK2B PTMA REG1CP RGS5 RPL18 SF1 SH3BP5 SMC1A SPACA9 STUM
TM2D3 TMEM97 TRIM13 TWF2 UBE2C UBQLN2 WASHC4 WNT7A WSB2 XPNPEP2

Down-regulated or lower (52):
- ACTL7A (actin like 7A)
- ADSL (adenylosuccinate lyase)
- ALMS1 (ALMS1 centrosome and basal body associated protein)
- ALPG (alkaline phosphatase, germ cell)
- APOBEC1 (apolipoprotein B mRNA editing enzyme catalytic subunit 1)
- ARHGAP35 (Rho GTPase activating protein 35)
- ATP6V0E1 (ATPase H+ transporting V0 subunit e1)
- BCL7A (BAF chromatin remodeling complex subunit BCL7A)
- BCLAF1 (BCL2 associated transcription factor 1)
- CDC5L (cell division cycle 5 like)
- CDK10 (cyclin dependent kinase 10)
- CFL1 (cofilin 1)
- CLN5 (CLN5 lysosomal BMP synthase)
- COPB2 (coat protein complex I subunit beta 2)
- CRB1 (crumbs cell polarity complex component 1)
- CRTAP (cartilage associated protein)
- CRYZ (crystallin zeta)
- CXCL2 (C-X-C motif chemokine ligand 2)
- CYP3A43 (cytochrome P450 family 3 subfamily A member 43)
- DHRS2 (dehydrogenase/reductase 2)
- DPP6 (dipeptidyl peptidase like 6)
- DPYSL4 (dihydropyrimidinase like 4)
- ENOPH1 (enolase-phosphatase 1)
- FERMT2 (FERM domain containing kindlin 2)
- FOXG1 (forkhead box G1)
- FPGS (folylpolyglutamate synthase)
- GLP1R (glucagon like peptide 1 receptor)
- GNG12 (G protein subunit gamma 12)
- GPAA1 (glycosylphosphatidylinositol anchor attachment 1)
- HTR3A (5-hydroxytryptamine receptor 3A)
- ICAM1 (intercellular adhesion molecule 1)
- ID2 (inhibitor of DNA binding 2)
- IGSF3 (immunoglobulin superfamily member 3)
- ITGA8 (integrin subunit alpha 8)
- KDELR2 (KDEL endoplasmic reticulum protein retention receptor 2)
- LAMB4 (laminin subunit beta 4)
- LILRA5 (leukocyte immunoglobulin like receptor A5)
- LINC01565 (long independently transcribed non-coding RNA 1565)
- OR1D2 (olfactory receptor family 1 subfamily D member 2)
- PLA2G4A (phospholipase A2 group IVA)
- PPP2R5D (protein phosphatase 2 regulatory subunit B'delta)
- PSME2 (proteasome activator subunit 2)
- PTK2 (protein tyrosine kinase 2)
- PTPRO (protein tyrosine phosphatase receptor type O)
- RFX5 (regulatory factor X5)
- RREB1 (ras responsive element binding protein 1)
- SCP2 (sterol carrier protein 2)
- SPATA6 (spermatogenesis associated 6)
- TIMM9 (translocase of inner mitochondrial membrane 9)
- TLE6 (TLE family member 6, subcortical maternal complex member)
- WDR26 (WD repeat domain 26)
- ZSCAN12 (zinc finger and SCAN domain containing 12)

Gene list: CPC006 SNUC4 6H-chemistry 2804-10.0
